Set: Pravastatin (sodium)_H4
Species: Homo sapiens
Database: Harmonizome dataset Tahoe Therapeutics Tahoe 100M Perturbation Atlas
Description: Pravastatin (sodium) perturbation in H4 cell line (Tahoe Therapeutics)
Set type: drug perturbation
Association: gene-drug perturbation associations by differential expression of gene following drug perturbation
Measurement: gene expression by RNA-seq

Increased expression (100):
CXCL8, KCNMA1, HSP90AB1, FNDC3B, RPS6, AKAP12, EGFR, STC1, VIM, FAM13A, GBE1, RPS8, HILPDA, CALD1, DGKD, SBF2, ANKRD11, ATP13A3, RPL37A, CADM1, RPL9, SMAD3, ZNF292, TRIO, AVL9,
RPS3, PABPC1, P4HA1, RPS2, DST, PTMA, AKAP9, LPP, TNS3, GOLGB1, MAP4K4, PPFIBP1, NFE2L1, PRRC2C, GOLGA4, SETD5, HSPD1, RTN4, RACK1, UBA6, COG5, RPS12, SRP54, TTC3, HSP90AA1,
VMP1, RPL18, PCBP2, BNIP3L, ZNF841, NDRG1, EXOC4, RPS27A, THOC2, HNRNPA2B1, CEMIP, KMT2C, MSN, FNIP1, NDUFB4, OGA, HDGF, MBD5, SKIC3, BBX, INSIG2, YEATS2, UBR2, EIF3A, GLIS3,
PRELID2, UACA, TPM3, ESYT2, FOXJ3, EEF1G, SLC2A3, TGFB1, EIF4G1, RASA2, MYH9, MAP2K1, MGAT5, NUCB2, ANKIB1, TRAM1, SAMD4A, GOLGA2, DOCK5, MYOF, TOMM20, LUC7L3, HNRNPR, PNISR, GPBP1

Decreased expression (100):
- GAPDH (glyceraldehyde-3-phosphate dehydrogenase)
- HSPA5 (heat shock protein family A (Hsp70) member 5)
- FTL (ferritin light chain)
- FN1 (fibronectin 1)
- IGFBP3 (insulin like growth factor binding protein 3)
- EGR1 (early growth response 1)
- HSP90B1 (heat shock protein 90 beta family member 1)
- ZC3HAV1 (zinc finger CCCH-type containing, antiviral 1)
- HLA-B (major histocompatibility complex, class I, B)
- SLC7A11 (solute carrier family 7 member 11)
- LOX (lysyl oxidase)
- LOC112694756 (uncharaterized LOC112694756)
- COL6A3 (collagen type VI alpha 3 chain)
- TMSB10 (thymosin beta 10)
- VDAC1 (voltage dependent anion channel 1)
- NALF1 (NALCN channel auxiliary factor 1)
- P4HA2 (prolyl 4-hydroxylase subunit alpha 2)
- AHNAK (AHNAK nucleoprotein)
- ARF1 (ARF GTPase 1)
- TXNRD1 (thioredoxin reductase 1)
- GNB1 (G protein subunit beta 1)
- COL12A1 (collagen type XII alpha 1 chain)
- IGF2 (insulin like growth factor 2)
- EXT1 (exostosin glycosyltransferase 1)
- NLGN1 (neuroligin 1)
- MT1X (metallothionein 1X)
- ASPH (aspartate beta-hydroxylase)
- GRB10 (growth factor receptor bound protein 10)
- HDLBP (high density lipoprotein binding protein)
- CALU (calumenin)
- PRSS23 (serine protease 23)
- TPTE (transmembrane phosphatase with tensin homology)
- ERO1A (endoplasmic reticulum oxidoreductase 1 alpha)
- ZBTB20 (zinc finger and BTB domain containing 20)
- RPLP1 (ribosomal protein lateral stalk subunit P1)
- ENO1 (enolase 1)
- RPL34 (ribosomal protein L34)
- PXDN (peroxidasin)
- IFIT3 (interferon induced protein with tetratricopeptide repeats 3)
- HLA-C (major histocompatibility complex, class I, C)
- PLEC (plectin)
- PMAIP1 (phorbol-12-myristate-13-acetate-induced protein 1)
- RIGI (RNA sensor RIG-I)
- AHR (aryl hydrocarbon receptor)
- ABL2 (ABL proto-oncogene 2, non-receptor tyrosine kinase)
- SH3KBP1 (SH3 domain containing kinase binding protein 1)
- PTPRG (protein tyrosine phosphatase receptor type G)
- PTK2 (protein tyrosine kinase 2)
- FSTL1 (follistatin like 1)
- NCOA7 (nuclear receptor coactivator 7)
- KYNU (kynureninase)
- PARP14 (poly(ADP-ribose) polymerase family member 14)
- AUTS2 (activator of transcription and developmental regulator AUTS2)
- HS6ST3 (heparan sulfate 6-O-sulfotransferase 3)
- LMAN2 (lectin, mannose binding 2)
- PSMD14 (proteasome 26S subunit, non-ATPase 14)
- SEMA5A (semaphorin 5A)
- TGFBI (transforming growth factor beta induced)
- CLMP (CXADR like cell adhesion molecule)
- FUS (FUS DNA/RNA binding protein)
- COPB2 (coat protein complex I subunit beta 2)
- TUBB (tubulin beta class I)
- JUN (Jun proto-oncogene, AP-1 transcription factor subunit)
- SP100 (SP100 nuclear body protein)
- RPS16 (ribosomal protein S16)
- KDM3A (lysine demethylase 3A)
- MAP1B (microtubule associated protein 1B)
- IGFBP5 (insulin like growth factor binding protein 5)
- NRXN3 (neurexin 3)
- NAV1 (neuron navigator 1)
- NSD2 (nuclear receptor binding SET domain protein 2)
- SNED1 (sushi, nidogen and EGF like domains 1)
- NIPBL (NIPBL cohesin loading factor)
- RAB7A (RAB7A, member RAS oncogene family)
- PLOD2 (procollagen-lysine,2-oxoglutarate 5-dioxygenase 2)
- TNNC1 (troponin C1, slow skeletal and cardiac type)
- MKI67 (marker of proliferation Ki-67)
- PDE4D (phosphodiesterase 4D)
- NIBAN1 (niban apoptosis regulator 1)
- BMPR2 (bone morphogenetic protein receptor type 2)
- GLCCI1 (glucocorticoid induced 1)
- DTNA (dystrobrevin alpha)
- TUBA1B (tubulin alpha 1b)
- CDK14 (cyclin dependent kinase 14)
- OSMR (oncostatin M receptor)
- TJP1 (tight junction protein 1)
- NPC1 (NPC intracellular cholesterol transporter 1)
- ENO2 (enolase 2)
- IL6ST (interleukin 6 cytokine family signal transducer)
- ASPM (assembly factor for spindle microtubules)
- PTPRK (protein tyrosine phosphatase receptor type K)
- HMGB1 (high mobility group box 1)
- TNFRSF10B (TNF receptor superfamily member 10b)
- PTGS2 (prostaglandin-endoperoxide synthase 2)
- CYP1B1 (cytochrome P450 family 1 subfamily B member 1)
- PGK1 (phosphoglycerate kinase 1)
- LRP1B (LDL receptor related protein 1B)
- MCTP2 (multiple C2 and transmembrane domain containing 2)
- TANC2 (tetratricopeptide repeat, ankyrin repeat and coiled-coil containing 2)
- ARL6IP1 (ARL6 interacting reticulophagy regulator 1)
